Set: polycystic ovary syndrome DOID-11612 human GSE10946 sample 826
Species: Homo sapiens
Database: Enrichr library Disease Perturbations from GEO
Study: GSE10946
Set type: genes differentially expressed in disease samples or models against controls
Resource: http://www.ncbi.nlm.nih.gov/geo/

Up-regulated or higher (294):
NTN4, CEP83, LINC00996, HEBP2, LGR6, MEGF8, LOC145474, ACAT2, WASHC4, FABP3, IGFBP3, TBC1D3H, SERPING1, LOC100134445, CLHC1, EP300, SIGLEC16, HAPLN1, BMP4, FBXL3, CFAP96, PLAGL1, FLJ30901, LGALS3BP, LOC100996255,
TRANK1, LOC158402, DBH-AS1, EPHX1, PIGF, LOC729088, TDRD12, CLMP, SAFB2, SDHAP3, ACSS3, ARHGAP45, PRRT2, IRF3, CHAMP1, IGDCC4, ZNF431, LOC100288985, WFDC11, AP1S2, ZNF423, NT5E, ZNF702P, SLC37A3, AJUBA,
SGPP2, CACNA2D1, DLK1, PSMD6-AS2, SEMA5A, NPEPPS, NBL1, FAM161B, EIF3C, TAGLN, PAX8-AS1, FOCAD, ANGPT2, SFRP1, DGCR8, MEIG1, ERC2, MPPED2, NLRP2, BDKRB2, FAM110B, COL13A1, SYPL1, CALB2, IRS1,
ZBED6, HOXC6, PLS3, RIPOR2, SLC35E2A, LGMN, CYB561A3, ZNF580, MID1IP1, THEM6, ARHGAP42, CILP, CCN5, INSIG2, SHISA6, UBLCP1, APCDD1L, LOC100507263, TMCC3, XAB2, INSR, ASAP1-IT1, CHST11, ZNF83, ANKRD13A,
SERINC5, ANKZF1, CYP2B6, ACSS2, ITGB2-AS1, IL21R, GHDC, RAB27A, SMIM10L2B, CRIM1, LOC100289058, LTBP2, MATCAP2, TMEM178A, GLIS2, NNMT, BACH2, SLC40A1, FLNC, DENND2B, ATG2A, NUDT9, LOC286437, MALAT1, HS3ST3A1,
CENPBD2P, ADA2, WASF3, SF3B4, CACNA2D3, ENPP2, IGFBP1, SLC27A2, NMT2, TIMP2, RAI2, EMX2, ARNT2, KRT18, GUSBP4, ZNF493, AMOTL2, SOST, DPY19L2, BANF1, MEST, S100A2, CCDST, GOLGA6L5P, CSK,
HLA-DRA, NXN, VLDLR, ANK3, ABCA5, ACTN4, LOC100510093, LOC100507039, TNFRSF11B, ROBO3, LOC100507487, LINC00260, TDRD6, TTC32, PCDH9, CXXC5, FGF13, LOC728613, SQLE, EZH2, COL6A2, PTER, RBM24, RBPMS2, UGCG,
COLQ, ARL17B, SSBP3-AS1, COL10A1, FAT3, IL24, SPINK1, DHCR7, SLC16A6, FOXL2, PNPLA3, PPFIA4, DCBLD1, C1D, SATB1, RASA4, MIR155HG, SACM1L, DACT1, RUNDC3B, LIMCH1, UBQLN2, RSRP1, TBC1D8B, HEG1,
PLPP3, FAM171A1, FANCL, NOG, ARHGEF34P, LOC100507100, DDX60, PCMTD1, ZNF738, CLEC4M, MYO5C, BMP2, PSD3, ZFP14, LRP11, ZNF124, VCAM1, DHRS3, SCHIP1, KIAA0319L, NPTN, FXYD6, SULF2, VOPP1, CRIPTO3,
RYR3, FYN, AACS, LEMD1-AS1, LOC100510495, IGFBP4, SLC16A4, MBOAT1, TCIRG1, MARCHF3, TIMP3, SCN9A, FLJ13773, RBMXL1, EIF3CL, ADAMTS6, TMEM45A, HMGCS1, SHROOM2, AQP2, LINC00622, MAN1B1-DT, SHISA2, COL16A1, GMNN,
PRPS2, USP35, CDO1, SLC35A5, SLITRK4, ZNF541, LIPH, ATP8B1, MINPP1, HMCN1, RNF44, DPYSL2, ARHGAP44, WFDC10B, FBXO46, MEG8, PNPLA6, WLS, PTGR2, GOLGA8H, GNLY, CACNB3, ADAMTS5, TJP1, RASD1,
KRT80, MPLKIP, ZNF395, C6orf132, PMAIP1, IRX3, GTF2H2C, MYH9, RNF138, WIF1, NUAK1, CCZ1B, RGPD2, LOC100132741, TAFA2, AMIGO2, CYP2B7P, GABPB2, PPL

Down-regulated or lower (306):
ABAT, ABITRAM, ACE2, ADI1, ADORA2B, ADRA2A, AKR1C2, AKR1C3, ALAD, ALDH3A2, ALKAL2, ALOX5, ALOX5AP, ALYREF, ANKRD36BP2, ANKRD39, APOBEC3B, APOO, AQP11, ARFIP2, ARG2, AUP1, BBS12, BCKDHB, BNIP1,
BUB1B, C20orf144, C7, CA4, CADPS2, CAPNS1, CASP6, CAVIN3, CBR1, CCDC6, CCL20, CCN4, CCNA1, CCNB1, CCND2, CD14, CD24, CDC20, CDC42, CDC45, CDK2AP2, CENPH, CEP55, CHST7, CHSY3,
CITED1, CLGN, CMKLR2-AS, COMMD9, CR1L, CRADD, CSTA, CTPS1, CTSK, CTSLP8, CTSV, CUTC, CXCL1, CXCL6, CYP2J2, DAPL1, DCLK1, DCPS, DDIT3, DDIT4, DDT, DLEU2, DLGAP5, DLX5, DMGDH,
DNASE1L1, DNLZ, DNTTIP1, DPP10, DPP10-AS1, DUOX2, DYRK4, EIF4EBP1, EPR1, FAM107B, FAM110C, FAM86B1, FBLN2, FKBP5, FOSB, FOXM1, G0S2, GADD45A, GALC, GCG, GCLM, GEMIN5, GFI1, GJA5, GLA,
GLRX, GPN2, GPR158, GPR63, GPX1, GPX7, GSTA3, GSTP1, GSTT1, GSTZ1, GTF2H4, GUCY1B1, GUSBP5, H1-2, H2AC14, H2AC19, H2BC12L, H2BC6, HBA1, HBB, HCK, HLA-DQA1, HMMR, HSD3B2, HSPB1,
HSPB3, ICAM3, ID3, ID4, IDH1-AS1, IFI6, IFNGR1, IGF2, IGFBP2, IL18R1, IL1B, ISM1, KCNK12, KHDC1, KHDRBS3, KIF11, KTI12, L3HYPDH, LAMP3, LCN2, LHFPL6, LIN7B, LINC00467, LINC00960, LINC02905,
LIPG, LOC100289049, LOC100505490, LOC100506189, LOC100506762, LOC100506922, LOC100506935, LOC100507025, LOC100509639, LOC389895, LOC400099, LOC730101, LRRC37A4P, MAD2L2, ME2, MIR21, MLC1, MMP9, MPP1, MRO, MRPL54, MRPS23, MT1X, MTFMT, MTLN,
MX2, MXRA5, MYL5, NCBP2AS2, NDUFAF3, NDUFS3, NEDD4, NEURL1B, NME4, NSG1, NUSAP1, OSCP1, PBK, PCK1, PEMT, PEX39, PIERCE2, PLA2G4A, PLA2G5, PLCXD3, PLEKHO1, PLGRKT, PLK2, PLP1, PNPT1,
POLR1H, POPDC2, POPDC3, PPARG, PPP1R14A, PPP1R2C, PRB1, PRB3, PRB4, PRC1, PRMT9, PRPF38A, PRPH2, PRSS35, PRTFDC1, PSENEN, PSMB10, PSMB5, PSPH, PTDSS1, PTGS2, PTHLH, PTX3, PWRN1, PWWP3B,
RACGAP1, RAD51C, RCL1, RHOBTB1, RHOU, RNASEH2A, RPL23, RPP38, RPS26, RRM2, RRS1, RTL9, RTP4, S100A8, SACK1D, SCG2, SDHAF2, SELENOM, SEMA3A, SERPINA3, SFRP5, SGCG, SHCBP1, SHE, SLC16A9,
SLC22A4, SLC25A38, SLC2A14, SLC35B1, SLC47A1, SLCO2A1, SMN2, SMOC2, SNAI2, SNRNP40, SNRPA, SNRPD2, SNX30, SORD, SPAG4, SPAG5, SPATA18, SPRY2, SRA1, SRM, SRRD, SRSF9, SSR4, SSX2IP, ST3GAL5,
ST8SIA1, TAC3, TFF2, TFPI2, TIGD1, TMEM132C, TMEM185B, TMEM256, TMEM31, TNFAIP6, TNNI3, TOP2A, TP53I3, TPX2, TRABD2A, TRAPPC5, TRIM16, TSPAN12, TYRP1, UBE2C, UBE2M, UBE2S, VCF1, VMP1, ZFAND2A,
ZMYND12, ZNF134, ZNF516, ZNF593, ZNF674-AS1, ZWINT
